Organism: Homo sapiens
Source: Enrichr library LINCS L1000 Chem Pert
Set type: genes differentially expressed after treatment with a drug or compound
Resource: https://clue.io/

Up-regulated or higher (57):
ABAT ADIRF AGR2 AKR1C2 ALDH3B1 ALDH5A1 ALDH6A1 AQP3 ATP2B1 C3 CAPN1 CFB CHI3L1 CLDN10 CP CPD CTSD CYP4B1 DHCR24 DLK1 DPP4 EPHX1 F13A1 F5 FGB
FGG GAS2 GPX4 HAL LAPTM5 LOC100505650 LTBP3 MAN1A1 MAOB MSMB MUC1 MUC16 MUC5B MYO6 P4HTM PAPSS2 PEG3 PIK3R3 PSENEN RNASET2 SCNN1A SERPINA1 SPP1 SYBU TGFBR3
TPP1 UCHL1 UGDH UGT2B17 VAT1 XBP1 XIST

Down-regulated or lower (40):
- PROCR (protein C receptor)
- GNG12 (G protein subunit gamma 12)
- PTGER4 (prostaglandin E receptor 4)
- HBEGF (heparin binding EGF like growth factor)
- GNG11 (G protein subunit gamma 11)
- SFRP1 (secreted frizzled related protein 1)
- SLC24A3 (solute carrier family 24 member 3)
- ATF3 (activating transcription factor 3)
- CEACAM6 (CEA cell adhesion molecule 6)
- HOXB7 (homeobox B7)
- SPINK2 (serine peptidase inhibitor Kazal type 2)
- TM4SF1 (transmembrane 4 L six family member 1)
- CENPU (centromere protein U)
- EZH2 (enhancer of zeste 2 polycomb repressive complex 2 subunit)
- FIS1 (fission, mitochondrial 1)
- TCF7L2 (transcription factor 7 like 2)
- CLTB (clathrin light chain B)
- CDC42 (cell division cycle 42)
- LMO4 (LIM domain only 4)
- CXCL14 (C-X-C motif chemokine ligand 14)
- CALD1 (caldesmon 1)
- TPM1 (tropomyosin 1)
- PLK2 (polo like kinase 2)
- MCAM (melanoma cell adhesion molecule)
- CHIC2 (cysteine rich hydrophobic domain 2)
- CXCL1 (C-X-C motif chemokine ligand 1)
- H2BC8 (H2B clustered histone 8)
- POLE2 (DNA polymerase epsilon 2, accessory subunit)
- CCL2 (C-C motif chemokine ligand 2)
- HHEX (hematopoietically expressed homeobox)
- CKS2 (CDC28 protein kinase regulatory subunit 2)
- CCND2 (cyclin D2)
- HOPX (HOP homeobox)
- GLIPR1 (GLI pathogenesis related 1)
- PDLIM3 (PDZ and LIM domain 3)
- CSRP2 (cysteine and glycine rich protein 2)
- GABRE (gamma-aminobutyric acid type A receptor subunit epsilon)
- PRSS3 (serine protease 3)
- FGL2 (fibrinogen like 2)
- MLLT11 (MLLT11 transcription factor 7 cofactor)

Gene list: LJP008 HCC515 24H-dasatinib-0.37
